Organism: Homo sapiens
Source: Enrichr library LINCS L1000 Chem Pert
Set type: genes differentially expressed after treatment with a drug or compound
Resource: https://clue.io/

Up-regulated or higher (23):
- ADH5 (alcohol dehydrogenase 5 (class III), chi polypeptide)
- ANP32A (acidic nuclear phosphoprotein 32 family member A)
- AP2S1 (adaptor related protein complex 2 subunit sigma 1)
- ASRGL1 (asparaginase and isoaspartyl peptidase 1)
- C11orf71 (chromosome 11 open reading frame 71)
- C2CD5 (C2 calcium dependent domain containing 5)
- C5 (complement C5)
- CALU (calumenin)
- CBLL1 (Cbl proto-oncogene like 1)
- CDH3 (cadherin 3)
- COL8A2 (collagen type VIII alpha 2 chain)
- COMT (catechol-O-methyltransferase)
- DRD2 (dopamine receptor D2)
- FBXO9 (F-box protein 9)
- GREM2 (gremlin 2, DAN family BMP antagonist)
- GRID2 (glutamate ionotropic receptor delta type subunit 2)
- HSD17B11 (hydroxysteroid 17-beta dehydrogenase 11)
- JUN (Jun proto-oncogene, AP-1 transcription factor subunit)
- MNAT1 (MNAT1 component of CDK activating kinase)
- PRCP (prolylcarboxypeptidase)
- SNCA (synuclein alpha)
- THAP11 (THAP domain containing 11)
- ZKSCAN5 (zinc finger with KRAB and SCAN domains 5)

Down-regulated or lower (7):
AKAP13 BRCA2 CD4 CEP97 DHRS2 GJB3 TMEM258

Set: CPC014 A375 6H-BRD-K97764662-10.0
